Organism: Homo sapiens
Source: Enrichr library LINCS L1000 Chem Pert
Set type: genes differentially expressed after treatment with a drug or compound
Resource: https://clue.io/

Up-regulated or higher (63):
- ADAMTS7 (ADAM metallopeptidase with thrombospondin type 1 motif 7)
- ALDH1A2 (aldehyde dehydrogenase 1 family member A2)
- ATP1B1 (ATPase Na+/K+ transporting subunit beta 1)
- CCL2 (C-C motif chemokine ligand 2)
- CCNB1 (cyclin B1)
- CEBPZ (CCAAT enhancer binding protein zeta)
- CLCNKB (chloride voltage-gated channel Kb)
- COPS7B (COP9 signalosome subunit 7B)
- COPS8 (COP9 signalosome subunit 8)
- CREG1 (cellular repressor of E1A stimulated genes 1)
- CUL4B (cullin 4B)
- DBI (diazepam binding inhibitor, acyl-CoA binding protein)
- DUSP7 (dual specificity phosphatase 7)
- EHMT1 (euchromatic histone lysine methyltransferase 1)
- EXOSC4 (exosome component 4)
- FSD1 (fibronectin type III and SPRY domain containing 1)
- G6PC2 (glucose-6-phosphatase catalytic subunit 2)
- GMFB (glia maturation factor beta)
- HNF4A (hepatocyte nuclear factor 4 alpha)
- IL13RA1 (interleukin 13 receptor subunit alpha 1)
- ISG20L2 (interferon stimulated exonuclease gene 20 like 2)
- KCNMA1 (potassium calcium-activated channel subfamily M alpha 1)
- KDM5B (lysine demethylase 5B)
- KNG1 (kininogen 1)
- LIMK2 (LIM domain kinase 2)
- LIN7A (lin-7 cell polarity scaffold A)
- MAPK1IP1L (mitogen-activated protein kinase 1 interacting protein 1 like)
- MPZL1 (myelin protein zero like 1)
- MTERF4 (mitochondrial transcription termination factor 4)
- NR0B1 (nuclear receptor subfamily 0 group B member 1)
- NR0B2 (nuclear receptor subfamily 0 group B member 2)
- NR4A3 (nuclear receptor subfamily 4 group A member 3)
- NUDT7 (nudix hydrolase 7)
- PCBD1 (pterin-4 alpha-carbinolamine dehydratase 1)
- PGGT1B (protein geranylgeranyltransferase type I subunit beta)
- POLR1HASP (POLR1H antisense, pseudogene)
- PPP1R14B (protein phosphatase 1 regulatory inhibitor subunit 14B)
- PRAMEF11 (PRAME family member 11)
- PRAMEF12 (PRAME family member 12)
- PRKX (protein kinase cAMP-dependent X-linked catalytic subunit)
- RPS16 (ribosomal protein S16)
- TBC1D1 (TBC1 domain family member 1)
- TBC1D16 (TBC1 domain family member 16)
- TSKU (tsukushi, small leucine rich proteoglycan)
- WWC2 (WW and C2 domain containing 2)
- ZNF783 (zinc finger protein 783)
- ZNF787 (zinc finger protein 787)
- ZNF79 (zinc finger protein 79)
- ZNF839 (zinc finger protein 839)
- ZNF84 (zinc finger protein 84)
- ZNF93 (zinc finger protein 93)
- ZNHIT1 (zinc finger HIT-type containing 1)
- ZNHIT2 (zinc finger HIT-type containing 2)
- ZNHIT3 (zinc finger HIT-type containing 3)
- ZNHIT6 (zinc finger HIT-type containing 6)
- ZNRF4 (zinc and ring finger 4)
- ZP2 (zona pellucida glycoprotein 2)
- ZPBP (zona pellucida binding protein)
- ZRSR2 (zinc finger CCCH-type, RNA binding motif and serine/arginine rich 2)
- ZSCAN12 (zinc finger and SCAN domain containing 12)
- ZSCAN16 (zinc finger and SCAN domain containing 16)
- ZYX (zyxin)
- ZZEF1 (zinc finger ZZ-type and EF-hand domain containing 1)

Down-regulated or lower (62):
- ABCC6 (ATP binding cassette subfamily C member 6)
- ABCC8 (ATP binding cassette subfamily C member 8)
- ABHD5 (abhydrolase domain containing 5, lysophosphatidic acid acyltransferase)
- ALPG (alkaline phosphatase, germ cell)
- APC (APC regulator of Wnt signaling pathway)
- APEH (acylaminoacyl-peptide hydrolase)
- APMAP (adipocyte plasma membrane associated protein)
- ARHGAP25 (Rho GTPase activating protein 25)
- ARHGAP26 (Rho GTPase activating protein 26)
- ARTN (artemin)
- ATP5PO (ATP synthase peripheral stalk subunit OSCP)
- ATP6V0E1 (ATPase H+ transporting V0 subunit e1)
- ATXN7L1 (ataxin 7 like 1)
- BMP1 (bone morphogenetic protein 1)
- BMP7 (bone morphogenetic protein 7)
- BTNL2 (butyrophilin like 2)
- CAPRIN1 (cell cycle associated protein 1)
- CD7 (CD7 molecule)
- CD84 (CD84 molecule)
- CDC14B (cell division cycle 14B)
- CDHR1 (cadherin related family member 1)
- CDK17 (cyclin dependent kinase 17)
- CDV3 (CDV3 homolog)
- CEBPE (CCAAT enhancer binding protein epsilon)
- CHP2 (calcineurin like EF-hand protein 2)
- CIB2 (calcium and integrin binding family member 2)
- CLDN7 (claudin 7)
- CNOT8 (CCR4-NOT transcription complex subunit 8)
- COL8A1 (collagen type VIII alpha 1 chain)
- CYP3A43 (cytochrome P450 family 3 subfamily A member 43)
- DEXI (Dexi homolog)
- DHRS2 (dehydrogenase/reductase 2)
- DNAJC12 (DnaJ heat shock protein family (Hsp40) member C12)
- DNASE2 (deoxyribonuclease 2, lysosomal)
- DPYD (dihydropyrimidine dehydrogenase)
- DSCR4 (Down syndrome critical region 4)
- EDAR (ectodysplasin A receptor)
- EIF4A1 (eukaryotic translation initiation factor 4A1)
- ENPP1 (ectonucleotide pyrophosphatase/phosphodiesterase 1)
- ERLIN1 (ER lipid raft associated 1)
- FBXO9 (F-box protein 9)
- FXR1 (FMR1 autosomal homolog 1)
- GCAT (glycine C-acetyltransferase)
- GFER (growth factor, augmenter of liver regeneration)
- GNG11 (G protein subunit gamma 11)
- GPX1 (glutathione peroxidase 1)
- HEPH (hephaestin)
- HHEX (hematopoietically expressed homeobox)
- HLF (HLF transcription factor, PAR bZIP family member)
- HLTF (helicase like transcription factor)
- IFT81 (intraflagellar transport 81)
- MAP3K12 (mitogen-activated protein kinase kinase kinase 12)
- POU3F3 (POU class 3 homeobox 3)
- PPP1R15A (protein phosphatase 1 regulatory subunit 15A)
- PRB1 (proline rich protein BstNI subfamily 1)
- PRKACA (protein kinase cAMP-activated catalytic subunit alpha)
- PSMC6 (proteasome 26S subunit, ATPase 6)
- PVRIG (PVR related immunoglobulin domain containing)
- RRN3 (RNA polymerase I transcription factor RRN3)
- SGF29 (SAGA complex associated factor 29)
- TICAM1 (TIR domain containing adaptor molecule 1)
- TMEM230 (transmembrane protein 230)

Set: CPC006 SW620 6H-pj 34 hydrochloride-10.0
